Gene set: Pentamidine (isethionate)_COLO 205
Species: Homo sapiens
Database: Harmonizome dataset Tahoe Therapeutics Tahoe 100M Perturbation Atlas
Description: Pentamidine (isethionate) perturbation in COLO 205 cell line (Tahoe Therapeutics)
Set type: drug perturbation
Association: gene-drug perturbation associations by differential expression of gene following drug perturbation
Measurement: gene expression by RNA-seq

Increased expression (100):
- B2M (beta-2-microglobulin)
- SQSTM1 (sequestosome 1)
- TSC22D1 (TSC22 domain family member 1)
- EZR (ezrin)
- SYNE2 (spectrin repeat containing nuclear envelope protein 2)
- ZMYND8 (zinc finger MYND-type containing 8)
- FOS (Fos proto-oncogene, AP-1 transcription factor subunit)
- LMO7 (LIM domain 7)
- INTS6 (integrator complex subunit 6)
- ZKSCAN1 (zinc finger with KRAB and SCAN domains 1)
- ANXA2 (annexin A2)
- GBE1 (1,4-alpha-glucan branching enzyme 1)
- IFI6 (interferon alpha inducible protein 6)
- SDC4 (syndecan 4)
- DNAJC15 (DnaJ heat shock protein family (Hsp40) member C15)
- ATP1B1 (ATPase Na+/K+ transporting subunit beta 1)
- CXCL8 (C-X-C motif chemokine ligand 8)
- IGF1R (insulin like growth factor 1 receptor)
- GRK3 (G protein-coupled receptor kinase 3)
- NAALADL2 (N-acetylated alpha-linked acidic dipeptidase like 2)
- NKD1 (NKD inhibitor of Wnt signaling pathway 1)
- SLC12A2 (solute carrier family 12 member 2)
- ZBTB20 (zinc finger and BTB domain containing 20)
- PTMA (prothymosin alpha)
- ERRFI1 (ERBB receptor feedback inhibitor 1)
- EGLN3 (egl-9 family hypoxia inducible factor 3)
- ERN1 (endoplasmic reticulum to nucleus signaling 1)
- MAML2 (mastermind like transcriptional coactivator 2)
- SOD2 (superoxide dismutase 2)
- SPATA13 (spermatogenesis associated 13)
- JMJD1C (jumonji domain containing 1C)
- EPS8 (EGFR pathway substrate 8, signaling adaptor)
- SAMD4A (sterile alpha motif domain containing 4A)
- MORF4L2 (mortality factor 4 like 2)
- CSTB (cystatin B)
- SCD (stearoyl-CoA desaturase)
- JUN (Jun proto-oncogene, AP-1 transcription factor subunit)
- AHNAK (AHNAK nucleoprotein)
- SPDYA (speedy/RINGO cell cycle regulator family member A)
- IRF1 (interferon regulatory factor 1)
- HLA-B (major histocompatibility complex, class I, B)
- RABGEF1 (RAB guanine nucleotide exchange factor 1)
- PHF3 (PHD finger protein 3)
- NAMPT (nicotinamide phosphoribosyltransferase)
- FTH1 (ferritin heavy chain 1)
- TRA2A (transformer 2 alpha homolog)
- NT5C3A (5'-nucleotidase, cytosolic IIIA)
- PTGR1 (prostaglandin reductase 1)
- ATP2C2 (ATPase secretory pathway Ca2+ transporting 2)
- SEMA4B (semaphorin 4B)
- PGK1 (phosphoglycerate kinase 1)
- RAB1A (RAB1A, member RAS oncogene family)
- ATXN1 (ataxin 1)
- STYXL2 (serine/threonine/tyrosine interacting like 2)
- TRIO (trio Rho guanine nucleotide exchange factor)
- HSP90AB1 (heat shock protein 90 alpha family class B member 1)
- ITPKC (inositol-trisphosphate 3-kinase C)
- NCOA7 (nuclear receptor coactivator 7)
- YME1L1 (YME1 like 1 ATPase)
- NFKBIZ (NFKB inhibitor zeta)
- TPT1 (tumor protein, translationally-controlled 1)
- TNFRSF10B (TNF receptor superfamily member 10b)
- PRRC2C (proline rich coiled-coil 2C)
- CSTPP1 (centriolar satellite-associated tubulin polyglutamylase complex regulator 1)
- MCL1 (MCL1 apoptosis regulator, BCL2 family member)
- OGA (O-GlcNAcase)
- GNPDA1 (glucosamine-6-phosphate deaminase 1)
- GMDS (GDP-mannose 4,6-dehydratase)
- RPL34 (ribosomal protein L34)
- VIM (vimentin)
- YBX3 (Y-box binding protein 3)
- S100A10 (S100 calcium binding protein A10)
- PPARGC1A (PPARG coactivator 1 alpha)
- LAMB3 (laminin subunit beta 3)
- ARL6IP1 (ARL6 interacting reticulophagy regulator 1)
- TMSB4X (thymosin beta 4 X-linked)
- CDHR2 (cadherin related family member 2)
- HBP1 (HMG-box transcription factor 1)
- RAPH1 (Ras association (RalGDS/AF-6) and pleckstrin homology domains 1)
- CD46 (CD46 molecule)
- PPP1R15A (protein phosphatase 1 regulatory subunit 15A)
- POLR2A (RNA polymerase II subunit A)
- NEDD9 (neural precursor cell expressed, developmentally down-regulated 9)
- PLIN2 (perilipin 2)
- ENO1 (enolase 1)
- SLC22A23 (solute carrier family 22 member 23)
- PTPRF (protein tyrosine phosphatase receptor type F)
- TOX3 (TOX high mobility group box family member 3)
- EPHB2 (EPH receptor B2)
- MBD5 (methyl-CpG binding domain protein 5)
- TOP1 (DNA topoisomerase I)
- IRS2 (insulin receptor substrate 2)
- DEK (DEK proto-oncogene)
- PCED1B (PC-esterase domain containing 1B)
- GCC2 (GRIP and coiled-coil domain containing 2)
- TC2N (tandem C2 domains, nuclear)
- HCN1 (hyperpolarization activated cyclic nucleotide gated potassium channel 1)
- KRT8 (keratin 8)
- OAS1 (2'-5'-oligoadenylate synthetase 1)
- RPS3 (ribosomal protein S3)

Decreased expression (100):
EPSTI1, TXNIP, UBR2, B4GALT5, IFNGR1, STAT1, DNAJC3, RNF213, PDIA3, BTBD9, C6orf132, NCKAP5, CLTC, RABGAP1L, RUNX1, NRIP1, BRD4, FNDC3A, CPEB4, PAN3, RNF43, EPCAM, PARP9, TJP1, SPATS2L,
MX2, ERBIN, GPCPD1, MACC1, TM9SF2, HSPA5, ZDHHC20, PARP4, FNDC3B, ARHGEF12, IFIT3, SAMD12, LPP, STK24, DDX60L, YWHAZ, BCL2L1, LCN2, TBL1XR1, POTEF, MX1, TTC3, ATP11A, PUM2, MAP7,
ERC2, PHC3, ZNFX1, AGAP1, ADAR, YAP1, SEL1L, ASH1L, SREBF2, LMTK2, KDM2A, SP100, ACSL3, PCCA, MRPS10, BCLAF1, MACF1, MED13L, ANKHD1, XPO4, TRERF1, CDC42BPA, FMN1, SUPT20H, UGGT2,
ADNP, AKAP11, MCU, SPTBN1, NF1, PICALM, ERO1A, RIGI, DIAPH1, SGK1, RBM39, RBM25, LUC7L3, TCF7L2, VTI1A, BICRAL, XAF1, ZNF451, FAAH2, KMT2E, PIAS1, SRSF4, XPO1, FZR1, DSG2
